Gene set: SN-38
Species: Homo sapiens
Database: Harmonizome dataset LINCS L1000 CMAP Chemical Perturbation Consensus Signatures
Description: A pyranoindolizinoquinoline that has formula C22H20N2O5. (Chemical Entities of Biological Interest Ontology, CHEBI_8988)
Set type: small molecule perturbation
Association: gene-small molecule associations by differential expression of gene following small molecule perturbation
Measurement: gene expression by L1000 assay

Increased expression (5):
SESN1 DDB2 CDKN1A PMAIP1 AEN

Decreased expression (1):
CENPF
